Set: CPC019 PC3 24H-BRD-K33720404-10.0
Species: Homo sapiens
Database: Enrichr library LINCS L1000 Chem Pert
Set type: genes differentially expressed after treatment with a drug or compound
Resource: https://clue.io/

Up-regulated or higher (101):
ABI2, ABI3BP, ACSF2, ADH5, AKR1C2, ANP32A, APEH, APOE, APOF, ASCL3, ASRGL1, ATP6V0C, BAX, BCL2L14, C5, CACNA1D, CALM3, CAPN10, CAPN7, CCDC144A, CCL25, CDHR1, CFH, CHRNA9, CLCNKB,
CNTN1, COX16, CPA4, CRCP, CYP2R1, CYP2W1, DCAF10, DDX18, DDX28, DNMT3L, DPM2, DTL, EDEM3, EI24, EPN2, EPOR, ERLIN1, ESR1, ETV2, EZH1, FOXC2, FOXF1, FOXRED2, GALR2, GNL3L,
GRID2, GRM4, GSAP, GTSE1, GYS1, HNRNPDL, HSD17B11, JPT2, JUN, MAIP1, MAP2K2, MTMR7, MVB12B, NBR1, NCR3, NRP2, PAX4, PHKB, PKP3, PLCE1, PLS3, PLSCR2, PLXDC1, PLXNA1, PLXNB1,
PODXL, POLR3F, POP5, PPP2R5D, PRKAG2, PTK2B, RBM15B, RFX1, RNASEH2A, RRP8, RTN3, SIGLEC8, SLC25A4, SLC29A1, SLC30A10, SLC38A6, SMC1A, SNAPC3, SNCA, SPACA9, SPICE1, SPPL2B, SQLE, UBQLN2, UNC93B1,
VWA7

Down-regulated or lower (102):
DAXX, H2AC6, APC2, CAPRIN2, TRMT5, FBN1, DUSP3, IL1R1, GRN, CRK, TXNDC9, JMJD6, AMH, MAPKBP1, ADRB2, EGFL6, SH3BP5, CRYBB1, RXYLT1, ACTB, CES3, DDOST, KIF14, FOLH1, NRTN,
LINC01565, C22orf31, ILRUN, GABRG2, ACTR5, ACYP2, PTK2, AGGF1, CENPA, CDK2, COBLL1, FGFR2, DRP2, LAGE3, IKBKE, CNOT4, ZNF83, BCAR3, RPL39L, SHLD2, PSME2, DEGS1, H2BC12, ANKRD36BP2, CALR,
EED, COA1, STAT5B, MACF1, CASP3, HNF4A, ATP5MJ, TSPAN4, GZMK, GNAS, COPE, PAFAH1B3, COPB2, GFI1B, AMD1, ALDOA, ATP8B4, TPD52L2, IFT81, ATP6V0A2, ELP5, ATRX, GPRC5B, NUP133, GPX7,
EIF4EBP1, ARL1, ADAM3A, CLSTN1, CCT3, BCL6, NRSN2, COL5A1, ZNF821, ACAA2, ASB1, CBFA2T2, ALAD, ADAM5, GOLGA7, TIMM17B, ATP5PB, CRISP3, GUCY1A2, ZNF91, PRKACA, DYRK1B, APOC4, CPEB1, FLJ11292,
TGFBR2, ZMYM2
